# CPC003 VCAP 24H-sericetin dimethyl ether-10.0

Organism: Homo sapiens
Source: Enrichr library LINCS L1000 Chem Pert
Set type: genes differentially expressed after treatment with a drug or compound
Resource: https://clue.io/

Up-regulated or higher (99):
- AAGAB (alpha and gamma adaptin binding protein)
- ABCA2 (ATP binding cassette subfamily A member 2)
- ABCB6 (ATP binding cassette subfamily B member 6 (LAN blood group))
- ABCE1 (ATP binding cassette subfamily E member 1)
- ADCY1 (adenylate cyclase 1)
- ALDH1L1 (aldehyde dehydrogenase 1 family member L1)
- ANK2 (ankyrin 2)
- ANKRD12 (ankyrin repeat domain 12)
- APAF1 (apoptotic peptidase activating factor 1)
- APOA1 (apolipoprotein A1)
- APOBEC3G (apolipoprotein B mRNA editing enzyme catalytic subunit 3G)
- ARHGAP25 (Rho GTPase activating protein 25)
- ARID1A (AT-rich interaction domain 1A)
- ARID3B (AT-rich interaction domain 3B)
- ASAP3 (ArfGAP with SH3 domain, ankyrin repeat and PH domain 3)
- ATG3 (autophagy related 3)
- ATP6V1A (ATPase H+ transporting V1 subunit A)
- AVIL (advillin)
- BAIAP2 (BAR/IMD domain containing adaptor protein 2)
- BFSP2 (beaded filament structural protein 2)
- BMP3 (bone morphogenetic protein 3)
- CACNA1I (calcium voltage-gated channel subunit alpha1 I)
- CACNB1 (calcium voltage-gated channel auxiliary subunit beta 1)
- CACNB2 (calcium voltage-gated channel auxiliary subunit beta 2)
- CAPN10 (calpain 10)
- CAPN9 (calpain 9)
- CASKIN2 (CASK interacting protein 2)
- CCT8L2 (chaperonin containing TCP1 subunit 8 like 2)
- CCZ1 (CCZ1 vacuolar protein trafficking and biogenesis associated)
- CD4 (CD4 molecule)
- CD40 (CD40 molecule)
- CD7 (CD7 molecule)
- CD81 (CD81 molecule)
- CD84 (CD84 molecule)
- CDC14B (cell division cycle 14B)
- CEACAM5 (CEA cell adhesion molecule 5)
- CEBPB (CCAAT enhancer binding protein beta)
- CENPN (centromere protein N)
- CEP170 (centrosomal protein 170)
- CEP97 (centrosomal protein 97)
- CHD7 (chromodomain helicase DNA binding protein 7)
- CHD8 (chromodomain helicase DNA binding protein 8)
- CLEC4A (C-type lectin domain family 4 member A)
- CLN3 (CLN3 lysosomal/endosomal transmembrane protein, battenin)
- CNPPD1 (cyclin Pas1/PHO80 domain containing 1)
- COPZ2 (coat protein complex I subunit zeta 2)
- CRB1 (crumbs cell polarity complex component 1)
- CTRL (chymotrypsin like)
- DAXX (death domain associated protein)
- DLGAP2 (DLG associated protein 2)
- DTNA (dystrobrevin alpha)
- DYNC2LI1 (dynein cytoplasmic 2 light intermediate chain 1)
- EBP (EBP cholestenol delta-isomerase)
- EDRF1 (erythroid differentiation regulatory factor 1)
- EP300 (EP300 lysine acetyltransferase)
- EPRS1 (glutamyl-prolyl-tRNA synthetase 1)
- ERVMER34-1 (endogenous retrovirus group MER34 member 1, envelope)
- ESR1 (estrogen receptor 1)
- FAM182B (family with sequence similarity 182 member B)
- FOXN1 (forkhead box N1)
- FTH1P5 (ferritin heavy chain 1 pseudogene 5)
- GABBR1 (gamma-aminobutyric acid type B receptor subunit 1)
- GAPDH (glyceraldehyde-3-phosphate dehydrogenase)
- GHR (growth hormone receptor)
- GPC4 (glypican 4)
- GULP1 (GULP PTB domain containing engulfment adaptor 1)
- HACD3 (3-hydroxyacyl-CoA dehydratase 3)
- HADHA (hydroxyacyl-CoA dehydrogenase trifunctional multienzyme complex subunit alpha)
- HIF1A (hypoxia inducible factor 1 subunit alpha)
- HTT (huntingtin)
- IDH3A (isocitrate dehydrogenase (NAD(+)) 3 catalytic subunit alpha)
- IFT122 (intraflagellar transport 122)
- LGR5 (leucine rich repeat containing G protein-coupled receptor 5)
- LPCAT4 (lysophosphatidylcholine acyltransferase 4)
- LYRM1 (LYR motif containing 1)
- MAMLD1 (mastermind like domain containing 1)
- MAP2K2 (mitogen-activated protein kinase kinase 2)
- MEF2C (myocyte enhancer factor 2C)
- MRPS16 (mitochondrial ribosomal protein S16)
- NOP14-AS1 (NOP14 antisense RNA 1)
- NRF1 (nuclear respiratory factor 1)
- NRSN2 (neurensin 2)
- NRTN (neurturin)
- NT5DC2 (5'-nucleotidase domain containing 2)
- NTRK2 (neurotrophic receptor tyrosine kinase 2)
- ODAD2 (outer dynein arm docking complex subunit 2)
- OXCT1 (3-oxoacid CoA-transferase 1)
- P2RY14 (purinergic receptor P2Y14)
- P2RY2 (purinergic receptor P2Y2)
- PGRMC1 (progesterone receptor membrane component 1)
- PHGDH (phosphoglycerate dehydrogenase)
- PKIG (cAMP-dependent protein kinase inhibitor gamma)
- PRSS23 (serine protease 23)
- RBCK1 (RANBP2-type and C3HC4-type zinc finger containing 1)
- RNMT (RNA guanine-7 methyltransferase)
- SYK (spleen associated tyrosine kinase)
- TEX41 (testis expressed 41)
- TFDP1 (transcription factor Dp-1)
- TSC22D3 (TSC22 domain family member 3)

Down-regulated or lower (117):
- NPC1 (NPC intracellular cholesterol transporter 1)
- CFAP298 (cilia and flagella associated protein 298)
- RASGRP2 (RAS guanyl releasing protein 2)
- ARID5A (AT-rich interaction domain 5A)
- NPM3 (nucleophosmin/nucleoplasmin 3)
- ZNHIT2 (zinc finger HIT-type containing 2)
- HTATSF1 (HIV-1 Tat specific factor 1)
- HAUS6 (HAUS augmin like complex subunit 6)
- PKLR (pyruvate kinase L/R)
- TXNRD1 (thioredoxin reductase 1)
- DTX2 (deltex E3 ubiquitin ligase 2)
- ZSCAN2 (zinc finger and SCAN domain containing 2)
- ZNF83 (zinc finger protein 83)
- CACNA1A (calcium voltage-gated channel subunit alpha1 A)
- ASGR2 (asialoglycoprotein receptor 2)
- H2BC8 (H2B clustered histone 8)
- ZNF821 (zinc finger protein 821)
- RGS10 (regulator of G protein signaling 10)
- KCNF1 (potassium voltage-gated channel modifier subfamily F member 1)
- GATA2 (GATA binding protein 2)
- CXCL9 (C-X-C motif chemokine ligand 9)
- MYO10 (myosin X)
- ZNF839 (zinc finger protein 839)
- PLSCR2 (phospholipid scramblase 2)
- EBNA1BP2 (EBNA1 binding protein 2)
- TJP1 (tight junction protein 1)
- GNAI2 (G protein subunit alpha i2)
- SPTAN1 (spectrin alpha, non-erythrocytic 1)
- RPL28 (ribosomal protein L28)
- DPYS (dihydropyrimidinase)
- ADSL (adenylosuccinate lyase)
- HNRNPM (heterogeneous nuclear ribonucleoprotein M)
- NUP42 (nucleoporin 42)
- ZWILCH (zwilch kinetochore protein)
- VAT1 (vesicle amine transport 1)
- CDK13 (cyclin dependent kinase 13)
- AKTIP (AKT interacting protein)
- ZWINT (ZW10 interacting kinetochore protein)
- TCP10L3 (t-complex 10 like 3 (pseudogene))
- GART (phosphoribosylglycinamide formyltransferase, phosphoribosylglycinamide synthetase, phosphoribosylaminoimidazole synthetase)
- KCNJ5 (potassium inwardly rectifying channel subfamily J member 5)
- PSMA7 (proteasome 20S subunit alpha 7)
- ICA1 (islet cell autoantigen 1)
- ZSWIM1 (zinc finger SWIM-type containing 1)
- CNR1 (cannabinoid receptor 1)
- DRD3 (dopamine receptor D3)
- FERMT2 (FERM domain containing kindlin 2)
- HFE (homeostatic iron regulator)
- TENT4A (terminal nucleotidyltransferase 4A)
- RPA1 (replication protein A1)
- BMAL1 (basic helix-loop-helix ARNT like 1)
- EDA (ectodysplasin A)
- NPEPL1 (aminopeptidase like 1)
- SLC29A1 (solute carrier family 29 member 1 (Augustine blood group))
- ACOT9 (acyl-CoA thioesterase 9)
- EGR1 (early growth response 1)
- HAX1 (HCLS1 associated protein X-1)
- DTNA (dystrobrevin alpha)
- NRAS (NRAS proto-oncogene, GTPase)
- RNH1 (ribonuclease/angiogenin inhibitor 1)
- EFCAB14 (EF-hand calcium binding domain 14)
- CDK10 (cyclin dependent kinase 10)
- CSGALNACT2 (chondroitin sulfate N-acetylgalactosaminyltransferase 2)
- PTPN21 (protein tyrosine phosphatase non-receptor type 21)
- ZYX (zyxin)
- ZSCAN16 (zinc finger and SCAN domain containing 16)
- PLPP1 (phospholipid phosphatase 1)
- ACTG1 (actin gamma 1)
- VCAN (versican)
- RFX1 (regulatory factor X1)
- DCHS2 (dachsous cadherin-related 2)
- THAP11 (THAP domain containing 11)
- CYP2R1 (cytochrome P450 family 2 subfamily R member 1)
- ZZEF1 (zinc finger ZZ-type and EF-hand domain containing 1)
- APOC4 (apolipoprotein C4)
- RREB1 (ras responsive element binding protein 1)
- POU5F1P4 (POU class 5 homeobox 1 pseudogene 4)
- LIMCH1 (LIM and calponin homology domains 1)
- IMPG1 (interphotoreceptor matrix proteoglycan 1)
- GYG2 (glycogenin 2)
- ECEL1 (endothelin converting enzyme like 1)
- PRKCI (protein kinase C iota)
- GAPDH (glyceraldehyde-3-phosphate dehydrogenase)
- REEP4 (receptor accessory protein 4)
- GDI2 (GDP dissociation inhibitor 2)
- BRCA2 (BRCA2 DNA repair associated)
- CD320 (CD320 molecule)
- CTTN (cortactin)
- ADK (adenosine kinase)
- RPAIN (RPA interacting protein)
- DVL1 (dishevelled segment polarity protein 1)
- ZNF783 (zinc finger protein 783)
- IFT20 (intraflagellar transport 20)
- FLII (FLII actin remodeling protein)
- PRG4 (proteoglycan 4)
- ARHGAP1 (Rho GTPase activating protein 1)
- ZNHIT6 (zinc finger HIT-type containing 6)
- SMNDC1 (survival motor neuron domain containing 1)
- LPGAT1 (lysophosphatidylglycerol acyltransferase 1)
- INF2 (inverted formin 2)
- AGK (acylglycerol kinase)
- CKLF (chemokine like factor)
- MRPL19 (mitochondrial ribosomal protein L19)
- DCLK1 (doublecortin like kinase 1)
- NPM1 (nucleophosmin 1)
- INTS3 (integrator complex subunit 3)
- COMMD4 (COMM domain containing 4)
- ZSCAN12 (zinc finger and SCAN domain containing 12)
- CCNP (cyclin P)
- LRP3 (LDL receptor related protein 3)
- ZSCAN5A (zinc finger and SCAN domain containing 5A)
- GTF2A2 (general transcription factor IIA subunit 2)
- DTWD1 (DTW motif tRNA-uridine aminocarboxypropyltransferase 1)
- ZNF79 (zinc finger protein 79)
- APOD (apolipoprotein D)
- SCARB1 (scavenger receptor class B member 1)
- ATP2C1 (ATPase secretory pathway Ca2+ transporting 1)
